Gene set: 1,4-DHNA
Species: Homo sapiens
Database: Harmonizome dataset DeepCoverMOA Drug Mechanisms of Action
Link: https://pubchem.ncbi.nlm.nih.gov/compound/671
Set type: drug perturbation
Association: gene-small molecule associations by differential expression of gene following small molecule perturbation
Measurement: protein expression by mass spectrometry

High expression (100):
HMOX1, ADGRF1, CYP4F11, STC2, GDF15, ALAS1, FOSB, SESN2, HECW1, ALDH1A3, ARL6IP6, FOSL1, UPP1, DST, SRXN1, SLC25A39, ZBED2, SMAD3, CLU, JAGN1, GPANK1, IFRD1, LRP1, ALDH1A2, F5,
SEZ6L2, HRH1, ADM, CAPN6, LRP10, BAHCC1, MAP2, GCLM, NIBAN1, NMRK1, OSBP2, ABTB1, DHDDS, ABCB6, GCLC, CA8, SLFN5, ATE1, TXNRD1, KIFC3, CASP4, GPAT3, H3C15, LMLN, FKTN,
AMZ2, TRIM68, DOLPP1, ASB7, PIP4P2, SLC7A11, ERLEC1, TMEM184C, WDR45, ZFP36L1, GPN3, TBC1D9, SPATA2, CASZ1, DHRS3, RAD51, WSB2, RALGAPA1, SELENOK, RIPK4, MZT2B, KIAA1217, C18orf32, RAD54L, TAPT1,
TBX3, NFE2L2, SLC67A1, MYO9A, NFKBIE, GDA, CCDC14, UBOX5, SAYSD1, IP6K2, RILPL2, PCDH1, ZBTB44, PRAG1, PRKCG, APOL2, MBOAT2, PCNX1, PRAME, CDK6, TTC31, RAET1G, CCDC82, ENTPD2, JUN

Low expression (100):
- TTLL4 (tubulin tyrosine ligase like 4)
- AHR (aryl hydrocarbon receptor)
- CNTRL (centriolin)
- DEPDC1 (DEP domain containing 1)
- PIP (prolactin induced protein)
- MACC1 (MET transcriptional regulator MACC1)
- ALDOA (aldolase, fructose-bisphosphate A)
- RWDD1 (RWD domain containing 1)
- POTEI (POTE ankyrin domain family member I)
- CDC25A (cell division cycle 25A)
- SYDE1 (synapse defective Rho GTPase activating protein 1)
- ZNF407 (zinc finger protein 407)
- SLC16A10 (solute carrier family 16 member 10)
- ENC1 (ectodermal-neural cortex 1)
- GATA6 (GATA binding protein 6)
- ZKSCAN2 (zinc finger with KRAB and SCAN domains 2)
- SP100 (SP100 nuclear body protein)
- PSRC1 (proline and serine rich coiled-coil 1)
- PCSK9 (proprotein convertase subtilisin/kexin type 9)
- COA7 (cytochrome c oxidase assembly factor 7)
- HCCS (holocytochrome c synthase)
- PTMS (parathymosin)
- R3HDM4 (R3H domain containing 4)
- FCSK (fucose kinase)
- TIMP3 (TIMP metallopeptidase inhibitor 3)
- H1-0 (H1.0 linker histone)
- HACE1 (HECT domain and ankyrin repeat containing E3 ubiquitin protein ligase 1)
- CEP295 (centrosomal protein 295)
- RPP21 (ribonuclease P subunit p21)
- IMMP2L (inner mitochondrial membrane peptidase subunit 2)
- FBXW7 (F-box and WD repeat domain containing 7)
- PABIR2 (PABIR family member 2)
- SGPP1 (sphingosine-1-phosphate phosphatase 1)
- TXNDC11 (thioredoxin domain containing 11)
- CSNK1G3 (casein kinase 1 gamma 3)
- TEAD1 (TEA domain transcription factor 1)
- GATC (glutamyl-tRNA amidotransferase subunit C)
- FBRSL1 (fibrosin like 1)
- COA4 (cytochrome c oxidase assembly factor 4 homolog)
- TEP1 (telomerase associated protein 1)
- VSNL1 (visinin like 1)
- DIXDC1 (DIX domain containing 1)
- ELOC (elongin C)
- NR1D1 (nuclear receptor subfamily 1 group D member 1)
- ATP23 (ATP23 metallopeptidase and ATP synthase assembly factor homolog)
- ZMYND19 (zinc finger MYND-type containing 19)
- ZFYVE21 (zinc finger FYVE-type containing 21)
- MYT1 (myelin transcription factor 1)
- ACP6 (acid phosphatase 6, lysophosphatidic)
- TRIR (telomerase RNA component interacting RNase)
- GMNN (geminin DNA replication inhibitor)
- GANAB (glucosidase II alpha subunit)
- ONECUT2 (one cut homeobox 2)
- PEDS1 (plasmanylethanolamine desaturase 1)
- ABHD2 (abhydrolase domain containing 2, acylglycerol lipase)
- PET117 (PET117 cytochrome c oxidase chaperone)
- SMAD9 (SMAD family member 9)
- UVRAG (UV radiation resistance associated)
- CDK18 (cyclin dependent kinase 18)
- STX1A (syntaxin 1A)
- EIF2S1 (eukaryotic translation initiation factor 2 subunit alpha)
- MTSS2 (MTSS I-BAR domain containing 2)
- PPTC7 (protein phosphatase targeting COQ7)
- NLGN2 (neuroligin 2)
- DCAF6 (DDB1 and CUL4 associated factor 6)
- UBE2E2 (ubiquitin conjugating enzyme E2 E2)
- B2M (beta-2-microglobulin)
- DEPDC1B (DEP domain containing 1B)
- TTC21B (tetratricopeptide repeat domain 21B)
- MTERF1 (mitochondrial transcription termination factor 1)
- ZCRB1 (zinc finger CCHC-type and RNA binding motif containing 1)
- PDRG1 (p53 and DNA damage regulated 1)
- DIP2C (DIP2 acetate--CoA ligase C (putative))
- HIVEP1 (HIVEP zinc finger 1)
- ODC1 (ornithine decarboxylase 1)
- SOX4 (SRY-box transcription factor 4)
- ZBED5 (zinc finger BED-type containing 5)
- TTLL5 (tubulin tyrosine ligase like 5)
- ACTBL2 (actin beta like 2)
- CRIM1 (cysteine rich transmembrane BMP regulator 1)
- R3HCC1L (R3H domain and coiled-coil containing 1 like)
- FURIN (furin, paired basic amino acid cleaving enzyme)
- GABARAPL2 (GABA type A receptor associated protein like 2)
- CENPB (centromere protein B)
- ALG13 (ALG13 UDP-N-acetylglucosaminyltransferase subunit)
- TSPAN5 (tetraspanin 5)
- SMN1 (survival of motor neuron 1, telomeric)
- TP53I11 (tumor protein p53 inducible protein 11)
- SVIP (small VCP interacting protein)
- SURF2 (surfeit 2)
- CDC34 (cell division cycle 34, ubiquitin conjugating enzyme)
- ZNF518A (zinc finger protein 518A)
- DNAJC30 (DnaJ heat shock protein family (Hsp40) member C30)
- LAMA5 (laminin subunit alpha 5)
- HSPBAP1 (HSPB1 associated protein 1)
- BTF3 (basic transcription factor 3)
- TRMO (tRNA methyltransferase O)
- ENDOG (endonuclease G)
- VMA12 (vacuolar ATPase assembly factor VMA12)
- FAU (FAU ubiquitin like and ribosomal protein S30 fusion)
